# RAB4A

Organism: Homo sapiens
Source: CM4AI KOLF21J CRISPRi Gene Perturbation Atlas, Harmonizome

Up-regulated genes (197):
CELA3B, STARD6, DGKQ, TFAM, OR14K1, GBA3, SAP30, LALBA, C11orf97, H1-8, RFPL4B, OR51F2, OR6J1, GJD4, TMPRSS4, TMCO2, LRRC72, CTXND2, EHF, PRCP, ADAM29, LGALS4, TEKT5, CWF19L1, MAP3K19,
TRAPPC6B, MYOZ2, B4GALNT1, PCCB, FAM186A, DYTN, ZNF439, LANCL3, LYL1, ABCD2, GALP, SLC10A2, SLC22A8, ZMYND15, ALAS2, CD248, LRRN4, GATA2, OR1C1, OR2D2, CTSS, OR52P1, CFAP65, NEU4, BTG4,
RIMBP2, SUPT20HL1, BRCA2, PNLIPRP2, PRSS38, HLF, CABS1, C2CD4D, LPAR3, MAPK11, OR10R2, HIGD1C, THAP11, AQP10, OR2AG1, GOLGA8A, GYS2, LSP1, CTXND1, CPED1, FAM216B, DHRS9, PI4KA, IMPG2, PNPT1,
DMRTC1, C22orf31, CYP2C9, IZUMO3, SLC28A1, MTCH2, HPX, OR9H1, SUB1, PKDREJ, TAFA3, KRT86, CCN5, BTNL9, OCRL, LMOD3, ALOX15B, RTL9, ACTR6, CARD6, SESN1, RAD51, XPNPEP2, PAX6, STEAP4,
ZC3H11C, MYBPHL, AKR1C2, NRSN1, TRPM2, CD1C, IL31RA, AP5S1, FGD2, CEMP1, HCLS1, U2AF1L4, FOXS1, CD79A, CYP3A43, PLD3, KLLN, EFCAB14, GLYAT, TMIE, NPM3, BMP3, LCP1, EOLA1, CAMP,
CRIP1, TIPE2, LOC124906892, SLC22A10, PTGER4, H2AP, IMMP1L, NENF, KCNC2, FAM221B, C17orf114, RNASE1, PTGS2, VCX3A, DAO, TEX12, FNBP4, DSG3, PFKFB1, QRICH2, LRRC70, BRMS1L, PLGLB2, H2BC3, CACNA1E,
IL33, PATE2, EDN2, DMRTB1, TNFAIP3, RFPL3, CLDN14, ZEB2, SSC5D, HES3, CST1, CES4A, DUXB, MAGEB1, EMP1, SLC25A34, PDCD1LG2, GATA1, FGF21, ITGBL1, TMEM126B, APOBEC4, SCIN, C17orf113, RNASE11,
ABHD5, TF, SLITRK1, BMX, CD33, TBATA, ITPKA, WDR37, ERAS, PASD1, SKP2, NT5DC4, ZNF593OS, TMEM217, TM4SF19, NOD2, EAF1, MBIP, CNTF, NAT16, YPEL5, FOSB
